# Piperonyl-Butoxide

Organism: Homo sapiens
Source: Enrichr library LINCS L1000 Chem Pert Consensus Sigs
Set type: genes differentially expressed after treatment with a drug or compound
Resource: https://maayanlab.cloud/sigcom-lincs/#/Download

Up-regulated or higher (244):
IGFBP6, UPK1B, CD200, LYRM4, PEBP1, TFF1, MT1M, TRAPPC2L, SCEL, WDTC1, BID, MAPK13, RBP4, ACP1, TNFAIP6, DYNLT1, IFNGR1, ROBO1, CAV2, GATM, S100A8, PLK2, CA2, BBOX1, FXYD2,
PNMA8A, PDZK1, COX7A1, THAP11, CHPT1, FEZ1, MLF1, CLDN1, SERPING1, CPVL, C1QA, MED28, PREPL, CAV1, IL32, CBR3, ARMCX3, LTF, ANXA3, TIAM1, S100A9, KCNJ2, CRABP1, RPS5, HHEX,
PYCARD, G0S2, IKZF1, ID1, OLFM1, TMEM38B, THY1, EREG, CX3CL1, ARMCX6, GREM1, KRT19, MAGEA3, AGR2, LY75, PROM1, SGCE, RBKS, FOXG1, TAP1, INPP4B, CCL19, MMP9, IL7R, PTGDS,
PDLIM4, CXCL14, MT1H, SSBP2, CDCA4, CXCL5, MCUR1, PLSCR4, PLVAP, CFI, ACAA1, CNIH1, RHOD, KCNJ16, GPM6B, ZNF185, AK4, CCL5, MCTS1, ERAP2, SERPINB1, MT1E, MSMO1, CHN1, AKAP12,
MT1F, BSPRY, CCL20, CXCL10, ENPP2, CDC42, PSPH, TGFBR2, CXCL9, MPO, HLF, GLA, APBB2, RPA3, CLEC11A, TBXA2R, PNKP, CETN2, TMEM45A, APOC1, SOD2, IL15, GMDS, MYB, BEX4,
MT1X, VEGFC, ZBED2, PDGFD, FABP7, EIF5, LPAR2, CDCP1, DEPTOR, DLD, SERPINB5, CFDP1, DCUN1D4, PENK, FBXO11, STAP2, PLCB1, ADD3, CXCL12, KRT17, CFH, RAC2, SLIT2, CNDP2, CTTN,
ALDH1A1, HLA-DMA, POLE3, NSDHL, MMD, LYZ, UGT2B28, DPY19L4, TCN1, CSTA, ISL1, RSL1D1, PUF60, PPP2R3C, SLC39A4, ACAT2, TIMM9, COL6A2, BIRC3, LAMC2, GPX3, RFC2, CRIP2, HDAC9, CDH1,
CP, PRPF4, EEF1D, NUDT9, CD40, FGFBP1, PRNP, AHCY, F2RL1, KRT14, ARG1, BCL2A1, IGF2BP3, HILPDA, ARMCX1, ADRB2, CAB39, NRGN, MALL, NPDC1, MCOLN1, GUCY1A1, RARRES1, AQP1, LDB2,
FGB, TGM2, BANK1, TSPAN13, ACSL3, RPL36, MAGEA6, APOH, ITGA6, EPCAM, CHMP4A, ST6GALNAC2, GALNT3, GPX2, ICAM2, PRSS3, MT1HL1, THBD, TLR2, PDE2A, MBP, ADGRG2, ADK, NPY, UCHL3,
AREG, COXFA4L2, CSGALNACT1, YME1L1, PLOD2, TMT1A, CDH3, GAMT, ARMCX2, PIP, TSPYL5, CXCL11, CDC20, SLC3A1, MT1G, VCAM1, CCNB1IP1, SERPINB9, GOLT1B

Down-regulated or lower (246):
ABCC5, ABHD2, ABLIM1, ACSL5, ADA, ADAM28, ADAM9, ADAMTS1, ADAR, ADO, AKR1C1, AKT1, ALDH1A2, ALDH3A2, ANKRD36, ANXA2, AQP3, ARHGEF12, ATP2A2, ATP2A3, ATP2B4, ATXN1, AUTS2, BASP1, BCAS1,
BMPR1A, BPIFA1, C2CD2, C2CD5, CA10, CANT1, CAPN2, CAPRIN2, CCNF, CD9, CD99, CDK5RAP3, CEMIP, CHL1, CHRD, CHST2, CIT, CLCA1, COL16A1, COL3A1, COL5A2, COPG1, COX6A1, CPM, CREB3L2,
CSAD, CSNK1A1, CX3CR1, DAAM2, DAB2, DDHD2, DDX11, DDX17, DDX3Y, DEFA5, DHDDS, DHRS2, DIPK1A, DLG5, DMD, DNAJB6, DOCK1, DPY19L1, DPYSL3, DROSHA, DSTN, DTX4, DVL3, EIF1AY, ELOVL5,
EMX2, ENAH, FASTKD5, FBXL7, FGF9, FKBP11, FOXO3, GABARAPL1, GABBR1, GAD1, GALNT2, GNAS, GOLIM4, GPATCH8, GRIA2, HBB, HEATR1, HELZ, HERC5, HERPUD1, HMGB3, HOXA10, HSPA8, IARS2, IFI16,
IFI44, IFI44L, IFI6, IFITM3, INSIG1, ITGB7, KANK1, KDM5D, KDM7A, KIF5C, KLHDC10, KLHL21, KLRC3, KLRK1, LCK, LDHB, LEF1, LGR5, LPXN, LUC7L3, MAMLD1, MAN2A1, MAOA, MAP7, MAPK8IP3,
MECOM, MEIS2, MICAL2, MID1, MKNK1, MKRN1, MSANTD2, MUC1, MUC2, NACC2, NAV2, NAV3, NCOA2, NDUFS2, NEFH, NEK7, NID1, NINL, NOTCH1, NPIPA1, NRN1, NRXN2, OAS1, OAS2, OBSL1,
OLIG2, PAEP, PANK3, PAPOLA, PARP12, PAXIP1, PCMTD2, PCSK1, PDGFRA, PDHX, PEG3, PER3, PGGHG, PIEZO1, PLA2G10, PLPPR1, PLXNA1, PMP22, PNOC, POLR2A, POU2AF1, PPP2R1B, PRAME, PSMD4, PTCH1,
PTGIS, PTPRD, PTPRN2, PURA, QPCT, RBCK1, RCBTB2, RHOA, RHOB, RIN2, RPRD2, RPS4Y1, RPS6KA2, RRBP1, RSAD2, RSRC2, S100A10, S100A11, SCGB2A1, SECISBP2L, SEMA3C, SFTPA2, SFTPB, SIDT2, SLC20A1,
SLC27A3, SLC38A1, SLC6A1, SLF2, SMARCA4, SNRNP70, SON, SORBS1, SOX13, SPEN, SPINK1, SPINK4, SPOCK1, SRGAP2, SRI, SRSF11, SS18L1, ST18, SUN1, SYNJ2, SYT17, TACC2, TARDBP, TBCD, TCAF1,
TENM1, TGFBI, TLN1, TLR4, TMEM255A, TNFRSF21, TRAF5, TSPAN5, UGT2B17, VCL, VIM, WASL, WDR6, WLS, WNK1, ZBTB20, ZCCHC2, ZDHHC11, ZFPM2, ZIC1, ZNF146
